CPC013 MCF7 6H-st019366-10.0
Homo sapiens, Enrichr library LINCS L1000 Chem Pert

Set type: genes differentially expressed after treatment with a drug or compound
Resource: https://clue.io/

Up-regulated or higher (35):
- AGFG2 (ArfGAP with FG repeats 2)
- AIMP2 (aminoacyl tRNA synthetase complex interacting multifunctional protein 2)
- AMDHD2 (amidohydrolase domain containing 2)
- ARHGEF17 (Rho guanine nucleotide exchange factor 17)
- ASF1A (anti-silencing function 1A histone chaperone)
- BAG3 (BAG cochaperone 3)
- CEP76 (centrosomal protein 76)
- CTBP2 (C-terminal binding protein 2)
- FOXC2 (forkhead box C2)
- HTR3A (5-hydroxytryptamine receptor 3A)
- IFT122 (intraflagellar transport 122)
- IFT74 (intraflagellar transport 74)
- IGFBP1 (insulin like growth factor binding protein 1)
- IMPG1 (interphotoreceptor matrix proteoglycan 1)
- KRT31 (keratin 31)
- LAMB4 (laminin subunit beta 4)
- MACROH2A1 (macroH2A.1 histone)
- MISP (mitotic spindle positioning)
- OPRM1 (opioid receptor mu 1)
- POLR1HASP (POLR1H antisense, pseudogene)
- PRKG1 (protein kinase cGMP-dependent 1)
- PRPF18 (pre-mRNA processing factor 18)
- TMT1A (thiol methyltransferase 1A)
- XPNPEP2 (X-prolyl aminopeptidase 2)
- ZNF839 (zinc finger protein 839)
- ZNF84 (zinc finger protein 84)
- ZNF93 (zinc finger protein 93)
- ZNHIT1 (zinc finger HIT-type containing 1)
- ZNRF4 (zinc and ring finger 4)
- ZP2 (zona pellucida glycoprotein 2)
- ZRSR2 (zinc finger CCCH-type, RNA binding motif and serine/arginine rich 2)
- ZSCAN12 (zinc finger and SCAN domain containing 12)
- ZYX (zyxin)
- ZZEF1 (zinc finger ZZ-type and EF-hand domain containing 1)
- ZZZ3 (zinc finger ZZ-type containing 3)

Down-regulated or lower (22):
- AKT3 (AKT serine/threonine kinase 3)
- ANO10 (anoctamin 10)
- AP1M2 (adaptor related protein complex 1 subunit mu 2)
- AQP9 (aquaporin 9)
- ASB4 (ankyrin repeat and SOCS box containing 4)
- BBX (BBX high mobility group box domain containing)
- BCAR3 (BCAR3 adaptor protein, NSP family member)
- C22orf31 (chromosome 22 open reading frame 31)
- CPSF7 (cleavage and polyadenylation specific factor 7)
- DENR (density regulated re-initiation and release factor)
- DNASE2 (deoxyribonuclease 2, lysosomal)
- DOP1A (DOP1 leucine zipper like protein A)
- DPYD (dihydropyrimidine dehydrogenase)
- NUSAP1 (nucleolar and spindle associated protein 1)
- OLFML2B (olfactomedin like 2B)
- PSMA7 (proteasome 20S subunit alpha 7)
- RECK (reversion inducing cysteine rich protein with kazal motifs)
- RRN3 (RNA polymerase I transcription factor RRN3)
- SLC25A16 (solute carrier family 25 member 16)
- SPDL1 (spindle apparatus coiled-coil protein 1)
- TSPAN3 (tetraspanin 3)
- WASHC3 (WASH complex subunit 3)
